Gene list: GENES_CORRELATED_WITH_PDGFRB_DEPENDENCY
Species: Homo sapiens
Database: MSigDB 2026.2.Hs, computational perturbation signatures
Description: Genes correlated with the sensitivity to CRISPR knockdown of gene PDGFRB. The procedure to generate this gene set is as follows: we began by generating a CRISPR sensitivity vector using the negative relative cell viability readouts from the DepMap CRISPR screen (release 25Q3, Broad Institute) for gene PDGFRB. We aligned this dependency data with DepMap global mRNA expression data (CCLE mRNA, release 25Q3), retaining only the 1,106 cell lines present in both datasets. The overlapping samples were randomly partitioned into a Training Set (66%) and a Test Set (34%). Using an information-theoretic association metric, we quantified the association between the CRISPR dependency target and the mRNA expression of every gene in the training set. This process ranked genes based on how closely their expression aligned with the specific gene PDGFRB CRISPR dependency. Subsequently, we performed a gene set optimization procedure. Using varying numbers of the top-ranked genes we constructed candidate gene signatures. We then computed the association of their ssGSEA-derived enrichment scores against the CRISPR target, and identified the gene set size that maximized the association score in the training data. This procedure defined the final genetic perturbation-based gene set for gene PDGFRB. Finally, we validated the gene set against the target in the test set to ensure it exceeded a minimum association threshold (0.20).

Members (110):
- HIC1 (HIC ZBTB transcriptional repressor 1)
- KIAA0825 (KIAA0825)
- WDR41 (WD repeat domain 41)
- ADGRA2 (adhesion G protein-coupled receptor A2)
- DHX29 (DExH-box helicase 29)
- SMPD1 (sphingomyelin phosphodiesterase 1)
- MSC (musculin)
- HEXA (hexosaminidase subunit alpha)
- TRIM22 (tripartite motif containing 22)
- FBN1 (fibrillin 1)
- SGCE (sarcoglycan epsilon)
- DSE (dermatan sulfate epimerase)
- RCBTB2 (RCC1 and BTB domain containing protein 2)
- ACTA2 (actin alpha 2, smooth muscle)
- B3GNT9 (UDP-GlcNAc:betaGal beta-1,3-N-acetylglucosaminyltransferase 9)
- RRAGA (Ras related GTP binding A)
- FADS2 (fatty acid desaturase 2)
- FHIP2A (FHF complex subunit HOOK interacting protein 2A)
- DCLK2 (doublecortin like kinase 2)
- RSU1 (Ras suppressor protein 1)
- EID1 (EP300 interacting inhibitor of differentiation 1)
- TUBA1A (tubulin alpha 1a)
- RBMS3 (RNA binding motif single stranded interacting protein 3)
- WASHC3 (WASH complex subunit 3)
- UBLCP1 (ubiquitin like domain containing CTD phosphatase 1)
- ADAM19 (ADAM metallopeptidase domain 19)
- SYNPO (synaptopodin)
- MAP7D1 (MAP7 domain containing 1)
- FTO (FTO alpha-ketoglutarate dependent dioxygenase)
- CDK14 (cyclin dependent kinase 14)
- SAMTOR (S-adenosylmethionine sensor upstream of mTORC1)
- COL4A1 (collagen type IV alpha 1 chain)
- NBDY (negative regulator of P-body association)
- GDF6 (growth differentiation factor 6)
- TMEM130 (transmembrane protein 130)
- SPARC (secreted protein acidic and cysteine rich)
- IFI16 (interferon gamma inducible protein 16)
- SSC5D (scavenger receptor cysteine rich family member with 5 domains)
- ARL15 (ARF like GTPase 15)
- VIM (vimentin)
- NCSTN (nicastrin)
- DERPC (DERPC proline and glycine rich nuclear protein)
- SAMD9L (sterile alpha motif domain containing 9 like)
- SSBP2 (single stranded DNA binding protein 2)
- SSR2 (signal sequence receptor subunit 2)
- PPIB (peptidylprolyl isomerase B)
- SNX29 (sorting nexin 29)
- PCDH18 (protocadherin 18)
- MYL6 (myosin light chain 6)
- COL5A1 (collagen type V alpha 1 chain)
- IFITM3 (interferon induced transmembrane protein 3)
- JAZF1 (JAZF zinc finger 1)
- ROM1 (retinal outer segment membrane protein 1)
- MR1 (major histocompatibility complex, class I-related)
- PSMB8 (proteasome 20S subunit beta 8)
- EDA2R (ectodysplasin A2 receptor)
- LAPTM4A (lysosomal protein transmembrane 4 alpha)
- TICAM2 (TIR domain containing adaptor molecule 2)
- RAB36 (RAB36, member RAS oncogene family)
- UBE2Q2 (ubiquitin conjugating enzyme E2 Q2)
- MYLK (myosin light chain kinase)
- FAM114A2 (family with sequence similarity 114 member A2)
- ATP6AP2 (ATPase H+ transporting accessory protein 2)
- STARD3NL (STARD3 N-terminal like)
- GBP1 (guanylate binding protein 1)
- CLIC4 (CLIC family member 4)
- PSENEN (presenilin enhancer, gamma-secretase subunit)
- C6orf62 (chromosome 6 open reading frame 62)
- SERPINH1 (serpin family H member 1)
- C8orf88 (chromosome 8 open reading frame 88)
- TMEM248 (transmembrane protein 248)
- RBM43 (RNA binding motif protein 43)
- CCPG1 (cell cycle progression 1)
- ARRDC3 (arrestin domain containing 3)
- LMAN2 (lectin, mannose binding 2)
- WNT5A (Wnt family member 5A)
- IFI27L2 (interferon alpha inducible protein 27 like 2)
- TMEM222 (transmembrane protein 222)
- COMMD1 (copper metabolism domain containing 1)
- MAGED1 (MAGE family member D1)
- GPX8 (glutathione peroxidase 8 (putative))
- NID1 (nidogen 1)
- NDUFS4 (NADH:ubiquinone oxidoreductase subunit S4)
- PHTF2 (putative homeodomain transcription factor 2)
- PXDN (peroxidasin)
- PDGFRB (platelet derived growth factor receptor beta)
- SEC24D (SEC24 homolog D, COPII component)
- ADAMTS5 (ADAM metallopeptidase with thrombospondin type 1 motif 5)
- MRC2 (mannose receptor C-type 2)
- TRIM5 (tripartite motif containing 5)
- ITFG1 (integrin alpha FG-GAP repeat containing 1)
- ADAMTS7 (ADAM metallopeptidase with thrombospondin type 1 motif 7)
- RECK (reversion inducing cysteine rich protein with kazal motifs)
- FKBP7 (FKBP prolyl isomerase 7)
- PML (PML nuclear body scaffold)
- ZKSCAN5 (zinc finger with KRAB and SCAN domains 5)
- CMKLR2 (chemerin chemokine-like receptor 2)
- CKAP4 (cytoskeleton associated protein 4)
- CTSO (cathepsin O)
- ARL2BP (ARF like GTPase 2 binding protein)
- BUD31 (BUD31 spliceosome associated protein)
- PNRC1 (proline rich nuclear receptor coactivator 1)
- LAMTOR2 (late endosomal/lysosomal adaptor, MAPK and MTOR activator 2)
- TMCO1 (transmembrane and coiled-coil domains 1)
- GNAI2 (G protein subunit alpha i2)
- C1R (complement C1r)
- KCNMA1 (potassium calcium-activated channel subfamily M alpha 1)
- GLRB (glycine receptor beta)
- COPZ2 (coat protein complex I subunit zeta 2)
- ALPK2 (alpha kinase 2)
